Glycyrrhizic acid_AN3 CA
Homo sapiens, Harmonizome dataset Tahoe Therapeutics Tahoe 100M Perturbation Atlas

Glycyrrhizic acid perturbation in AN3 CA cell line (Tahoe Therapeutics)

Set type: drug perturbation
Association: gene-drug perturbation associations by differential expression of gene following drug perturbation
Measurement: gene expression by RNA-seq

Increased expression (100):
EEF1G EEF2 GAPDH LINGO2 FLNA SRRM2 NAV2 MT2A FTH1 FNIP1 ANKRD28 CAPZA2 DHRS3 SUCO RNF145 BNIP3 PHLDA1 TRIO EIF4G2 ACVR1 ZNF207 EYA1 CHSY1 CYP24A1 RAD21
FAR1 GANAB SFTPA2 MEF2A PKM MIER1 JAG1 LAMA4 SCAF4 UBR4 CDK17 GSE1 DST YTHDC1 CALR TAB2 NFKB2 EXOC5 NFKBIZ PLOD1 AKAP12 SREK1 TRIM33 HOXA3 CABIN1
DMXL2 DBN1 MSL1 BRD2 CCDC150 RAB1A DDIT4 ATF7IP DIAPH3 CREBZF FAM219A DIPK2A UBE3A HIBADH SDHA KDM6B GNAS CASC3 ZNF438 VGLL4 SNX13 ZNF462 TOP2A YEATS2 ZNF736
FHIP1A NFKBIA KLF10 CBX1 BCLAF1 WWC1 ANXA2 LRBA RPL17-C18orf32 CAPZA1 NEURL1B EEF1A1 PHF21A POTEF FBXL5 ARF1 ARHGAP26 MYH9 SMG6 SMAD3 HMGA1 SEC23B IGFBP3 LMAN1 ID2

Decreased expression (100):
VIM, PRKG1, CADM2, IMMP2L, HMGA2, HSP90AB1, JMJD1C, B3GALT1, FGFR1, MEST, PDE4D, TPK1, AFF4, SCD, GMDS, RANBP17, NPM1, TET1, ARL6IP1, CANX, MARCHF6, TULP4, PDE10A, RAPGEF6, RPS24,
MSRB3, NFAT5, NFIA, SIK3, AK1, LRPPRC, YWHAE, ARB2A, FAF1, TMSB4X, NBEA, SOX4, MGP, SEPTIN11, VCL, ATXN2, GNB1, RPS12, SHROOM3, GPATCH8, CTBP2, SRPK2, SMC5, ZFAND3, HNRNPU,
RHEB, PARD3, BCOR, ZEB1, MEIS2, RNF130, HSP90B1, DLG1, TEAD1, BTBD3, PTMA, ANKIB1, TOP1, TSHZ2, FER, SENP6, TUT4, SMAD2, GTF2IRD1, RPL31, ANO6, ANKRD11, GOLGA4, MXI1, ATRX,
RFX7, HNRNPH1, TPST1, HNRNPA2B1, KLHDC10, TMSB10, MYOF, CAMK2D, UTRN, IWS1, TRIM9, TRA2A, ASH1L, AP3B1, HSP90AA1, TAS2R14, RREB1, POU2F1, RAB7A, IER3, GBE1, ASAP1, RACK1, BMPR2, FBXL7
